Set: Glut1 Transgenic Control Itreg GSE84919 1
Species: Mus musculus
Database: Enrichr library RNAseq Automatic GEO Signatures Mouse
Study: GSE84919
Set type: genes differentially expressed between conditions of a GEO RNA-seq study

Up-regulated or higher (250):
Pim2, Elob, Get4, CAAA01147332.1, Reep3, Rpl27, Zfp593, Hnrnpa0, Kpna2rt, Tdg-ps2, Slc2a1, Sec61b, Tsr1, Gsr, Thoc3, Puf60, Tmem160, Serpina3f, Sf3b5, Crlf2, Mrpl53, Tsr2, Pltp, Grwd1, Kti12,
Nudt21, Mrpl27, Gtpbp4, Gtf2f2, Fdx1, Golt1b, Uqcrq, Trgc4, Slc61a1, Sco2, Ost4, Eid3, Smn1, Gnl3, 9130401M01Rik, GM15662, Atf1, H2ac20, Nip7, Mrpl2, Nifk, Egf, Strap, Aopep, Tlr2,
Nufip1, Nxf2, Ssbp4, Timm23, Dbr1, Fpgs, Wdr74, Mettl22, Mrpl46, Dohh, Rpsa, Txndc5, Gm5576, Gm21981, Cibar1, Echdc2, Mapkapk2, Uba52, Trav11d, Ints15, Ak2, Gm4294, Bcl2l1, Ccdc71l, Rsl1d1,
Pla2g12a, Ndufaf4, Efhd2, Noa1, U2af1, Ndufb8, Npm3, Ddx54, H1f4, Slc16a1, C1qbp, Rcc1l, Gm12895, Parl, Tfap4, Snrpd2, Rras2, Mrps18b, Rtca, Clic4, Wsb2, Eif6, Ppan, Slc75a1, Psmb4,
Slx9, Mpc1, Tbrg4, Lmna, P3h4, Cyba, Nhlrc1, Apex1, Glrx5, Cdt1, Riox1, Mtcl1, Hddc2, Ccdc86, Btbd3, Adgrg5, RP23-145I16.3, Slc16a6, Mrpl20, Gm10175, Pde12, Aen, mt-Nd3, Fbxl14, Dazap1,
Erdr1x, Ndufa13, Uxs1, Noc2l, Gcsh, Gm27029, Tomm6, Med11, Tmem41a, Brix1, 5730507C01Rik, Exosc4, Wdr18, Lars2, Mybbp1a, Tmem201, Nol7, Cenpb, Atp5f1e, Sema4d, Dhrsx, Chmp4b, Gm10443, Nle1, Slc25a39,
Erh, Sesn2, Arpp19, Prelid3b, Rrp15, Gm9761, Rpl10a, Arf5, Arl1, Kdf1, Ada, Adrm1, Ccdc124, Armcx6, Smyd3, Snrpf, Mrps26, 2510039O18Rik, Cactin, Cox8a, BC029722, Mrto4, Ndufb7, Surf6, Arl6ip4,
Emc10, Rex1bd, Sap18b, Tap1, Romo1, Rhobtb1, Rrp9, Naf1, Fdx2, Rpl36-ps3, H3c13, Polr1g, Ly6i, Smdt1, Znhit3, Rpa2, Cox5b, Ndufa2, Def8, Cdc34, Mrpl11, Tmed9, Phb2, Gbp6, Sec61g,
Ttc7b, Pebp1, Dis3, Hspbp1, Tma16, Mocs3, Polr3d, Rrs1, H3c6, Gm12896, St6galnac4, Rps12, Nptxr, Snrpb, Fndc10, Mrps24, Rplp1, Pwp2, Apmap, Nudt19, Pigt, Tmem158, Atp5mc2, Pno1, Ndufaf8,
Pabpc4, H2aj, Tbkbp1, Gm10705, Sema6d, Gm7331, 1110065P20Rik, RP23-402O17.1, Timm10, Oaz1, Spred1, Chchd2, Gpn2, Lbp, GM17661, Ado, Trmt61a, Mtap, Eif2s3x, Snrpc, Icam1, Pabir1, Mxi1, Gm20431, Prmt2ip

Down-regulated or lower (250):
Fermt1, Dlg4, Ankrd23, Irf6, Gimap8, Nadsyn1, Rab5b, Psme2b, Mturn, Tert, Dennd2d, Zfp60, Txk, Tfcp2, Gm7285, Itga3, Aak1, Galnt2, Pnma8c, Otulinl, Dennd11, Sp6, Alx4, Gm29013, Zfp260,
Rasgrp3, Klf3, Zfp78, Pxk, Zfp641, Zfp273, Ift122, Cfap210, Ccdc162, Golga1, Ago3, Trav16, Axl, Sell, Phf20l1, H2-Eb2, Trav3n-3, BC068281, Agr3, Ccbe1, Gcm2, Kcna3, Arhgef18, Zbtb4, Krt222,
Galnt14, Cfap74, Xkr6, Il9r, GM21958, Tiam1, Plekhb2, Snx14, 2210017I01Rik, Tlr1, Phactr4, Ets1, Gm21985, Zhx2, Prrt2, Gm28041, Kdm5d, AW146154, Gm11425, Xkr8, Eif2s3y, Ppp1r13b, Zscan20, Siah3, GM10040,
Reck, Pik3r5, Noct, Ikzf2, Dand5, Cyp39a1, Acadsb, Zfp605, Zfp738, Fhip1a, Gm3922, Trav3d-3, Foxp3, Slamf6, Il17rb, Fmo1, Acvr1c, 0610030E20Rik, Cd5, Snx32, Zfp974, Myh15, Hey1, Rbm5, Rorc,
Pou2af1, Ing4, Marchf9, Arhgef19, Pcdhgb4, Gvin-ps3, Sp100, Gm45062, Ift172, 9930111J21Rik1, Derl3, Tpcn1, Etfbkmt, Kif3c, Zfc3h1, Dnm3, Gm12258, Cep95, Plekha1, Wdr19, Stat5b, Kdm3b, Dlg5, Gm5776, Clcn7,
Ablim1, Gm9978, Gvin2, Uggt2, Ankzf1, Srpk1, Tlcd5, Gvin4, Lca5, Ttc38, Gm43467, Gpr37, Mrgpre, Cdc14b, Nin, Ifi203, Slc6a6, Ms4a6c, Pde4a, Uty, Gvin1, Tnc, Lysmd1, Kcnj16, Ogt,
Ikbke, Carmil3, Cacnb1, 9930111J21Rik2, Pou2f2, Cd101, Grap2, Gm5460, Slc12a6, Dnase2a, Gm17511, Pcmtd2, Gm37988, Fam13b, Asb13, Mr1, Traf3ip3, Ceacam-ps1, Chdh, Ptpn22, Tlr7, Retreg1, Gm45234, Trf, Zfp40,
Spr-ps1, Cd27, Scara5, Apol10b, Rab43, Hacl1, Acad12, Pik3r4, Serinc5, Atosb, Map3k12, Slc27a2, Zscan2, Fbxl20, Il18r1, Slco1a6, Ralgps1, Wscd2, Fbh1, Zfp128, Trim5, Dvl2, Abca1, Trmt10b, Gm28661,
Gm12188, Herc3, Add3, Crebl2, Stk38, Zkscan7, Tmem38a, Gm10193, Kbtbd11, Cnga1, Traj3, Herpud2, Hps5, Grin2d, Cmah, Arhgef3, Sema3d, Dzip3, Gm2011, Plxnb1, Hsd17b1, AC132444.1, Prickle4, Slc38a6, Ugt3a1,
Krt16, Klhl22, Irf2, Niban1, F8, Herc2, Gm16042, Gm8704, Hmgb1-ps8, Vps13d, Smtn, Rab26, Pdzd7, Aspa, Wdpcp, Gpc2, Zfp935, Chil5, Parp4, Wdr31, Cd200r1, Gm10171, Ddx3y, Hs3st3a1, Senp7
